Organism: Homo sapiens
Source: Harmonizome dataset Carcinogenome Chemical Perturbation Carcinogenicity Signatures
Set type: small molecule perturbation
Association: gene-small molecule perturbation associations by differential expression of gene following small molecule perturbation
Measurement: gene expression by L1000 assay

Increased expression (774):
HMOX1, PTGS2, MTHFD2, PCK2, GLRX, TP53BP2, TXNRD1, TICAM1, RAP1GAP, CHIC2, CHAC1, AARS1, WFS1, LRP10, DNAJB2, LOC128125814, SLC1A4, OXSR1, CEBPG, WIF1, KLHL21, CARS1, ARHGEF2, TXLNA, RGS2,
GARS1, GFPT1, TUFT1, ABHD4, SLC3A2, WARS1, CDPF1, TRIB3, CSRNP2, PMAIP1, TERF2IP, ASNS, SARS1, ATF3, PHGDH, ALAS1, KCNK1, CANT1, NDEL1, CRCT1, DUSP14, CCDC92, LYRM1, PRSS8, ST6GALNAC2,
POLD4, VSIG2, TMEM40, SQSTM1, MYL9, NFE2L1, IFRD1, SLC7A11, UGDH, PSAT1, LARP6, SPRR2B, UPP1, STXBP1, KEAP1, DNAJB9, ARMCX3, WIPI1, TES, STAMBP, NUPR1, MBD1, HERPUD1, BLCAP, GMEB2,
SLC35B1, GABARAPL1, FHL2, SHMT2, UPF3B, FOXO4, MARS1, SERPINB8, KRT16, ZNF212, STC2, SPECC1L, LOC102724560, FUT1, ATF4, KRT34, GTPBP2, EDN1, YARS1, EIF4EBP1, PKP1, ZCCHC8, MLLT11, CAMTA2, IL4R,
GCC1, IST1, PHLDA3, XPOT, GADD45A, YIPF1, IL36G, BSDC1, ITPKC, UFM1, FYN, HYOU1, SLC6A9, SPATA2L, SPSB1, ARMCX6, SOX4, NUP58, CLDN4, LIN37, CTSL, RELB, PPP1R15A, PLEKHO2, GATA2,
NRBF2, NIBAN1, MINDY1, IL36RN, CALCOCO1, SNX11, EDEM1, LIMS2, PPP4R1, TRIB1, N4BP1, TRIM62, KDM6B, TBL1X, INHBE, INPP1, GPC1, SLC2A10, BCL2L2, ULK1, MKNK1, TGM1, WHR1, CDSN, KRT23,
ATOSB, DUSP8, RAP1GAP2, ULBP2, CCPG1, CYB5R2, RAB11FIP1, HSPA13, RRAGC, TMCC2, PPP1R13B, CHMP4B, GMPPA, TMEM127, SUCO, LRRC32, NLRX1, AMOTL2, METTL22, RIOK3, IRF9, TGM3, FICD, IL1B, MAP1LC3B,
TIMP2, BIN3, ZNF410, WBP1L, AP1G1, TINF2, ADO, IRGQ, PYCR1, TMEM39A, RING1, PSG5, DZANK1, CDC42EP1, APOL6, G0S2, CYP27B1, VPS37C, OSBPL2, LSR, SLC1A5, KLF4, TRIM45, C6orf89, KRT6B,
CEMIP2, PPP1R11, RBCK1, IL1A, YPEL1, SKIC2, RAB11FIP5, NCBP3, ZNF232, INTS3, CD55, GAS6, BEST1, DDX42, MED8, CDC34, BAMBI, CASP7, B4GALT4, WDTC1, TNFAIP1, KDM4A, IL22RA1, RMC1, AKAP17A,
BRF2, PLEKHM2, SBDS, TARS1, BCL2L13, LYPLA1-TCEA1, MANF, MOSPD1, SERPINB2, NPC1, CSRP1, TWF2, NUAK2, LONP1, KIF13B, RYBP, RAB3GAP1, PSEN1, ATMIN, SMG5, CPTP, HSPA2, CEBPD, UBQLN2, SERPINB7,
FOXJ2, TSC1, NAA60, CYB5R1, RNASE7, ACBD3, ISG20, SPRR1A, PRSS22, MUC13, ALOXE3, WDR44, GPR137B, SLC2A1, CADM1, NARS1, TNIP1, CTC1, IVL, KRT17, FBXO46, TNFAIP8L2-SCNM1, PLEKHG6, FBXL12, BDKRB2,
PPP2R5B, DAPP1, RBM15B, NUCB2, PLAAT3, ECM1, FBXO42, AEN, FEM1C, MAFF, TFE3, BNIP3L, YTHDC1, RTF2, DYNC1LI2, MAPK7, STX4, PLA2G15, MUL1, BPGM, SAMD9, MISP, RNF19B, RABEP2, PLEKHA6,
EPHA2, GBA1, LAD1, ATP9A, TJP1, PSEN2, DSG3, GDPD3, IRF6, PRDM1, RNF39, OSER1, PHF21A, TTC4, CYP4F11, EFHD1, METTL25B, WNT5B, DDRGK1, ADAR, RND1, LYPD3, SPINT1, LY6G6C, SLC30A1,
IRF7, SEL1L3, NIT1, ERBB3, AGL, KCTD15, LMTK1, VTCN1, PRDM4, PXDC1, KIF3B, GTF3C1, ISG15, KDM5A, RNF25, CDIP1, TBX21, NXN, RNF103, MZB1, GRB10, LOC114841035, ASS1, UBAP1, ZNF672,
ARPP21, CLIC4, MICALL1, NECTIN2, CNNM4, ZMPSTE24, PAOX, PDLIM2, UBE2L6, B3GNT3, ZBTB39, CMTR1, RNF41, TEAD3, TNNT2, ELF4, FAT1, IL1RN, KLK1, TNFRSF11B, CRNKL1, CACFD1, RSAD2, KRT6A, TXNL4B,
LY96, GDPD2, GOLT1A, CALCOCO2, PPARD, ARFGAP1, RLF, ARHGAP8, GAA, CCL17, ARID3B, PERP, VPS4A, KCNMB1, TRAFD1, WHRN, TSG101, PLEKHF1, CCDC93, AVPI1, SLC20A2, MAFG, SEPHS2, HBEGF, TMPRSS3,
PLAUR, CYP26A1, HOXC11, KCTD5, TBCB, KIAA0040, GRAMD2B, CDC73, FAM168B, SMPD3, PODNL1, CX3CL1, KIFC3, MYH9, VPS4B, CASZ1, PDGFA, PLCXD1, CCL22, MPRIP, PDCD1LG2, CNPPD1, FSTL1, RNF187, RABGEF1,
IP6K1, EVPL, STX5, WDR26, EPS8L1, RHBDF1, ATG2A, DEFB1, RNF122, HOXC10, IQCB1, DIABLO, ADORA2A, HLA-G, CD2BP2, TJAP1, WIPI2, FOS, ZRSR2, SPRR3, ZNF140, OVOL1, ADRB2, PPCDC, OS9,
CDK5RAP3, GDI1, TAF2, TRAF6, IQSEC2, MARK3, MFHAS1, COX7A1, SEMA4A, RUBCN, DLGAP4, KCTD9, SRSF4, CNRIP1, INPPL1, ATPAF2, KLK5, NPPA, ITPKB, CLDN7, ZNF14, IER5, ICAM1, IPPK, SDC3,
ARVCF, TMEM45A, ANKRD11, ZNF365, HAX1, IGF2R, MTCH1, STBD1, SIRT1, PI3, CHPF, RALA, FBLN2, ARHGEF10L, KLK10, GNAI1, CDK19, TFAP2A, CDKN2AIP, CDKN1B, PDXDC1, PCGF3, SLC50A1, MID1IP1, TYROBP,
RAP1B, IGHMBP2, GFOD1, PJA1, SLC6A14, MNT, ABCB6, LLGL2, MFGE8, NCF2, CHMP5, UBOX5, ELF5, VPS39, PPP3CC, BLNK, ACTMAP, SLC36A1, NRSN2, CAVIN3, TMEM140, DDA1, SEC23B, PICK1, CDIPT,
ARID5A, SIL1, CBX4, ADM, RABAC1, SPON2, STARD5, SLC39A2, HDLBP, GADD45B, SLC38A2, ZNF426, SDC4, SLC12A6, VPS11, ELMO3, SIAH1, INAVA, FHIP2B, COPZ2, H2BC21, SLC4A3, HECTD4, PSG2, SS18L1,
MAPK13, FUT3, ADAP2, SIRT7, MX1, ALOX12B, NAGK, ARHGAP29, ILKAP, ZBTB43, SLC38A10, HCCS, EIF1, TMUB2, EFL1, CCL3L3, NEK7, N4BP3, MAP2K3, UNC13A, MAOB, DLX5, MEF2D, MGRN1, SPSB3,
FLG, MUTYH, FAM13B, GATAD2A, BRD2, PPCS, SLC16A6, MYT1, ARHGEF5, FLNC, DDR2, RUNDC3A, ATG101, QRICH1, TMEM94, STK38, P2RX4, PTK7, GORASP2, LOC124904942, EPHX3, ARHGEF18, SPINK1, PTPN6, BCORL1,
INF2, TMEM59, SLCO3A1, TNFRSF1A, HCAR3, AIRIM, SRP19, NCDN, ZBTB17, RND3, PWWP3A, YIPF4, MIER2, BLVRB, SHBG, TMBIM1, CEBPA, DERL2, GABARAP, SIN3B, MKNK2, MORF4L2, BANP, TMEM268, PLAGL2,
SLC20A1, SPRR1B, RAB9A, KRT1, FGR, RBM22, UBE2Q1, JUP, SH2D2A, ZNF821, VPS37B, ULBP1, BRD1, TAGLN, PGPEP1, ZBED1, PARP6, MCOLN1, PAF1, P4HA2, CDR2L, APBB3, DUSP11, TM4SF20, PLD2,
RNF220, CETN1, TOR1B, ST3GAL1, EMC3, YY1AP1, SLC7A8, SLC27A3, CYTH2, IL23A, ETV7, MOGAT1, CLBA1, GRM3, TOX4, STRADA, AMIGO2, SEC24A, GPR153, ADGRG1, CHMP1A, ELF3, LPAR1, C2CD3, IGFBP2,
HMGXB4, SLC25A20, WDR25, TRIM16, MXI1, TEX11, WLS, NHLH1, TPBG, CAB39L, MPST, MACO1, DPF2, CES1, PDE1B, ENTREP1, LCE2B, GTF2B, LRRC41, H1-0, GOLGA8N, RUSC2, AQP7, SH3BP4, PLCD1,
AMN, SNX6, ERCC3, FAM174B, WWC3, CLDN17, CHMP1B, SH3BP5, EIF4A2, DDN, TGFA, MAGEA9B, DUSP5, ABHD8, ZFYVE26, TTLL1, ITCH, CNTN2, ITGAX, GNLY, CERS4, PKIG, VPS9D1, GOSR2, ZFAND3,
BTG1, RNF34, NOP53, TTC38, USH1C, PANK2, KIAA0232, ZFP64, PEA15, CHST15, HLA-F, TRIOBP, PI4KB, RAB8B, ARL8B, LOC124906748, ODR4, RTP4, MYF5, PSG6, GPX2, ELAVL3, ZFPM1, MUC3B, BECN1,
SOX10, DAAM2, AP5Z1, CIAPIN1, TLE3, WDR45B, GALNS, SLC7A1, DENND3, NKIRAS2, GSTT4, BIRC7, ZNF473, KLC1, TLN2, KLK13, CLK3, DCUN1D2, IFI27, IGFBP3, SHFL, TRIP4, HMGCL, USP6NL

Decreased expression (845):
CDC20 UBE2C MSMO1 CCNB2 KIF20A S100A4 CCNB1 PLK1 PSRC1 TOP2A CDK1 CCNA2 STMN1 ASPM BZW2 PARP1 HMGCS1 BIRC5 IARS2 DLGAP5 KIF14 SDHB C1QBP TKT TSEN2
CDCA3 NUSAP1 LBR MAD2L1 PSME1 PGM1 SH3D19 MCM3 POLE2 TRAP1 MYC CENPA AURKA RPIA HMMR THAP11 INSIG1 TRIP13 CRTAP MRPL3 HDAC2 CDKN3 NT5DC2 CD320 SCARB1
CTNNAL1 EPHB2 OIP5 TIMM9 TACC3 NCAPD2 NEK2 KIF4A TSPAN3 CISD1 KIFBP MRPL19 DEPDC1 HSD17B11 ANXA2 TTK PBK CEP55 KIF18A MRPL12 KIF11 SOAT2 DBF4 UQCR10 HSPD1
OXA1L AURKB DSG2 PCNA EPB41L2 IFRD2 HMGB2 BLMH UBE3C GPD1L B4GAT1 PYGL FXN HJURP SPC25 TPX2 PRCP HOXA5 HSPA8 PSMG1 PTTG1 CPNE3 GCSH KIF23 RACGAP1
FKBP5 CYCS ANAPC1 NUP93 FDFT1 PARPBP CDK4 HMGCR CBX3 CDC25C ELP4 ABCE1 DENND2D OXCT1 RUVBL1 SMC4 CKS2 PGAM4 MRPL16 ATP5F1C IDI1 LSM6 PRC1 AMDHD2 MIS18A
TMEM243 NHP2 BACE2 FAM216A HNRNPA2B1 APIP RSU1 ZNF274 ATAD2 MKI67 SPDL1 ALDOC GFUS ERAP2 APRT TCTN3 CCNF OSGEPL1 PPA1 COQ3 GPSM2 MCM10 PIMREG PDSS1 MNAT1
HMGN4 HSPE1 SLC25A46 SLC25A10 CRYZ MEMO1 NOP16 RPA3 PCDHB11 NSDHL ACP6 SNRPA RPP40 FBXO5 ACOD1 RBMX NUP205 ATP5PO CENPE ERCC6L DHCR7 BLVRA WDR77 GPHN CS
PRMT1 IPO7 DEK DNTTIP2 PAICS DHFR GEMIN2 LSM3 F2R NUBPL POLD1 RAD51C PLA2G2A EBNA1BP2 UBE2S NCAPH PPARG WDR12 IMPDH2 HADH DDX1 MCM6 APEH PDHB PSME2
SRSF2 ASCC3 DFFB SNRPE NME4 SLC26A2 KIAA0586 FBL CETN3 ATP5PB CENPF ADSL SDHAF3 TGFBR2 EIF3E ATP5F1B GEMIN6 NCAPD3 SPAG5 ITGB3BP UCHL5 SLC27A5 PAFAH1B3 SNRPF SSBP1
DNM1 KPNA2 SMYD2 VRK1 MPHOSPH9 CENPI LSM2 CETN2 ITGAE NME1 APPL1 DDIT4 NSA2 ZDHHC6 DHX29 BRIX1 TIMM23 METTL8 NPM3 ANO10 DNAJC15 QARS1 WDR43 ELOVL6 LDHD
RMND1 MSH2 PROS1 ANAPC15 TUBGCP4 ECHDC1 HACD3 NDC80 NUP37 POLE3 FKBP3 VANGL1 ASF1B NAA10 MPZL1 YKT6 COL4A1 MRPS7 CCNG1 ETFB C1GALT1C1 DARS2 SLC25A5 PCCB NEIL3
JPT2 NCAPG2 PRKDC FASTKD3 CLNS1A SNRPD2 ARHGAP11A PDCD2 PMS1 NOLC1 HNRNPR MCM4 MRPL39 KIF15 BORA UTP20 NDC1 RFC3 TCTN1 MRPL42 GINS2 NDUFS3 CAPRIN1 DCAF6 SNRNP25
MRPL17 PRPF31 CHEK2 POLG2 MLLT10 PHB2 NUDT6 NUP43 CA9 PUS1 NAT10 CCT4 MRPS27 TOMM22 GTF2A2 EIPR1 FOXM1 B4GALT6 NUBP2 PCMT1 POLR3K URI1 AIFM1 SUCLG2 LOC112694756
DDX46 DNAAF2 CHRNA5 KYAT1 PCOLCE2 TRAPPC3 SORD XRCC6 FLOT2 TM9SF3 RRS1 EEF1E1 COL4A2 DERA SHCBP1 TRIM28 LMNB1 CKAP2 NTHL1 TSPAN6 VDAC1 PA2G4 TRIM9 SORL1 STX10
LAMB1 FIRRM DCBLD2 NDUFB6 ZNF83 DDX50 ECT2 MRPL23 SKIC8 ISOC2 HNRNPF DLAT AIMP1 NDRG3 TMX1 DTYMK CCT8 PEX3 GATC NNT HSDL2 CLPB NARS2 TRMT5 FKTN
MCCC2 MRPS33 CCT6A MMS19 ZBED8 CENPN NPM1 MRTO4 FAH ZMYM1 PIK3R1 ATP5MC3 MAP3K5 EXOSC5 ADI1 CYP51A1 COQ2 NIPSNAP1 KIF20B CDC123 NUS1 S100A3 TUBA1B SLC22A4 TCERG1
G6PC3 NSMCE4A SCD TBCA WDR3 NIPSNAP2 RUVBL2 ACSL3 CEP43 COTL1 RPP30 SPCS1 PTGES3 RAD50 COA1 TRPC1 NTAQ1 ANP32A HPRT1 GET3 SMARCD2 TRIM24 CHAD HEATR1 DDB2
CENPC TIMM8A UTP18 CHORDC1 CDCA8 CCT7 ACLY PDCD5 DKC1 APEX1 MRS2 FPGS SYPL1 TK1 DCK OXSM TMEM97 TBL1XR1 LAMC1 SLIRP POLA2 MDH1 KIF18B ATP5F1A CADPS2
IPO4 TSC22D3 UQCRFS1 MRPS16 NAA15 HEATR3 DCTD BCAP29 PPM1G LSM5 HMGN2 PCLAF NOL8 DDX39A SPPL2A BID GIN1 FARS2 FHIT TROAP TCTA YAF2 SESN1 EML4 PMPCA
SLC35F2 COASY TOMM6 EID1 BUB1 TAF9B VPS26C RNF130 TUBGCP5 UBE2G2 SLC25A12 INCENP CDCA4 MBIP THOC7 GNL3 GTSE1 KDM1A EVL PPA2 COQ6 MTA2 CD302 ESD COPZ1
POP5 BRD3OS EIF4E TFAM EIF3K GART HSP90AB1 TRMT61B BOLA1 SLC29A2 DNMT1 TRMT11 NDUFA10 MTCH2 HAVCR1 COX16 SRMS CGREF1 HOXD10 PFAS MRPS30 TMEM126B PYCR3 PRUNE1 VEGFB
HSF2 RTRAF ZBTB25 MRPS34 PCBD1 GRAMD1B WDR76 MTREX RFC5 SUV39H2 HMGB1 ELAVL1 CDC6 PPP2R5D HAUS7 GRID1 BAG2 CNOT3 PRPF19 HSPA1A APOO DPYD TOMM20 TRDMT1 PRMT3
MOCS2 ARL6IP1 RWDD1 SSB CDK6 TMPO ATG5 CALM3 FER SMIM8 LYRM4 ALDH18A1 TRMT2A PRKAG2 MCUB EIF3H PPP2R1A DNAJC5 ZSCAN5A TFDP1 CENPU SRSF1 CENPM ENPP2 KIFC1
TDP1 LSM12 PAK1IP1 FZD4 TM7SF3 HNRNPA3 SCAP NUP133 MPV17 UQCRC2 ABCC4 RFC2 SAP30 COX11 PNPO CHL1 HNRNPDL SNX10 SLC25A13 TOP2B TTC27 MUC7 AUH ACACA ARHGDIA
BTBD2 POLR1F CCT5 TMEM14B FBXW2 CDT1 PSMA2 GNPDA1 CLN6 UBA7 ACYP1 HNRNPM SET WDR70 GRPEL1 ELOVL2 MGA ACY1 NUTF2 PAXIP1 RXYLT1 GALNT11 TMT1A BCCIP PRP4K
TMEM100 HSPA14 BMPR1A TXNL4A RACK1 MPHOSPH10 EIF3I TOGARAM1 EPM2AIP1 SSR3 SRD5A3 RPL14 GPN3 PDK4 INTS13 DIMT1 HMGN1 ARHGAP15 TFB2M DDX51 TBC1D4 TFB1M TMEM168 REV3L DUT
LRIG1 SERPINA2 ANKRD28 PSMA3 UBIAD1 BOP1 NASP DUSP2 SMARCC1 HAT1 GTF2H5 ECH1 NDUFA8 BTN3A2 HNRNPD SNRPA1 PIP4K2B RABEPK AGMAT XRCC5 IL18 RBMS3 XPA TMA16 SYNCRIP
DMAC2L FJX1 SUMF2 EFEMP1 RCAN2 AP2M1 RRM1 MBNL1 CCT2 SERBP1 TMEM14A RPL31 CEP83 ASF1A XPO1 CYTL1 G3BP1 GLRX3 FCF1 KDELR1 PGK1 HOXD11 GADD45GIP1 CSTPP1 SLC19A1
GMNN TIMM50 PXMP4 POGLUT2 SEPTIN9 SLC25A3 PHB1 SLC1A3 ATRAID ASB9 TSPYL1 GRWD1 ATP5PF MDFIC RIOX2 AHCY ATP5F1D UXT HNRNPUL2 U2SURP RESF1 BRCC3 PEX6 VARS1 DEAF1
SGPP1 GCFC2 PRKAR2A MVD SHQ1 MYBL2 ENOPH1 ADD3 PDE3B ATXN7L1 LAS1L GRSF1 SULT1E1 PLK4 ADH5 WDR74 GMDS SSBP2 TNIK DPT CDC50A BTBD1 ABCB7 MLH1 SNUPN
CD46 BCS1L ATIC CAPN15 TSPAN4 EXOSC2 SELL PCF11 RPL36AL ANAPC5 SOCS5 PRKAR1B MAPKAPK3 NMD3 GTF3C4 GDI2 PIGH SLC25A2 ADAM15 CARS2 UBE2N PUS7 NCAPG GSPT1 MGST2
LDHA TUFM CPSF6 NLRP2B NPC2 RPS21 NDUFS4 PTGES NCBP1 TMEM135 NDUFA7 ITK LIPT1 NUP160 SLC7A6 SIGMAR1 MAT2B EIF3M SF3A3 MECR SPIN2B MRPL58 ODF2 FEN1 RAC2
LETMD1 CCDC47 ACYP2 SNRPG SUB1 CKAP5 PALS2 COMMD10 SLC25A1 HMGB3 PLP2 NDUFAF3 SP8 ZBTB16 PIH1D1 SKA1 CDC42SE1 SQLE YWHAE CCDC85B MDC1 UFSP2 SPARC TMEM187 GJD3
QTRT1 CKS1B HSD17B12 CDKAL1 MYCBP SCML1 ZWILCH UNC119 MAT2A GALNT14 RAB3D MEN1 NME7 ODAM LIMD1 PRDX3 LMBR1 ZFP30 SMARCE1 UBE2E1

Gene set: CRCGN016_MCF10A.TP53.M_24H:A19
n-hydroxy-2-acetylamino?fluorene 99.91 um perturbation at 24 h in MCF10A.TP53.M (Carcinogenome)
